Organism: Homo sapiens
Source: Harmonizome dataset NIBR DRUG-seq U2OS MoA Box Gene Expression Profiles
Set type: drug perturbation
Association: gene-drug perturbation associations by differential expression of gene following drug perturbation
Measurement: gene expression by RNA-seq

Increased expression (2):
- MANBAL (mannosidase beta like)
- MYL6 (myosin light chain 6)

Decreased expression (7):
COX6A1, DUSP8, EIF2B3, UBE2L6, PSMD3, NUTF2, LSM6

Set: AE-09-SG21_0.1uM
Dose=0.1uM, Tarenflurbil, Antiamyloidogenic Agents;NF-kappaB (NFKB) Modulators;gamma-Secretase Inhibitors targeting PTGS1, PTGS2, APP (Novartis, 92337)
Link: https://pubchem.ncbi.nlm.nih.gov/compound/92337
